Tandutinib
Homo sapiens, Enrichr library LINCS L1000 Chem Pert Consensus Sigs

Set type: genes differentially expressed after treatment with a drug or compound
Resource: https://maayanlab.cloud/sigcom-lincs/#/Download

Up-regulated or higher (247):
IRS2, NUSAP1, CD9, PKM, CELSR2, SLC7A7, SH3BGRL, SPRR1A, HPGD, CAPZB, SELENOP, TMEM164, GLUL, SPAG5, CENPE, AURKA, PSRC1, UCP2, TFF3, RAB20, LPXN, ACLY, QPRT, PTCH1, NQO1,
TOP2A, LPIN1, MEIS1, CDC25B, MS4A1, CALML4, PNPLA3, NCAPD2, DCXR, CDC20, ACAT2, SERPINF1, SERPINB4, CORO1A, TMT1A, COPS7A, GALNT6, SRSF1, FOXM1, ERO1A, MREG, SPARCL1, CYP51A1, GPNMB, ERG28,
UBE2C, LEFTY1, MKI67, C7, INSIG1, EMP3, PTPRO, SLC5A6, KCTD12, CST3, NR2F2, CAMK2N1, PCLAF, KLHDC8A, ACACA, BHLHE40, TMEM135, WIPI1, NES, BMP4, ST3GAL6, NSDHL, HMMR, IDH1, HMGCS1,
DBI, MUC5B, AACS, ZNF185, CLDN8, KLK11, FDPS, NRN1, SPRY2, KRT6A, SUCLG2, KIF20A, ATAD2, SREBF1, TF, RRM2, AK4, FADS2, ITPR1, PANK3, SPRR1B, HMGCR, PBX1, SORD, BIRC5,
SNX11, FABP7, ROBO1, ETV1, TFF1, YKT6, SLC15A2, ACSL3, ALAD, MMP12, ANXA6, ASPM, SLC25A1, SPRR2B, ST6GAL1, FDFT1, MAOB, LIPG, CDCA3, EIF4G1, DSC2, SCML1, ANG, MVD, TCN1,
IGF2BP3, ACOX2, CNIH3, PCNA, GINS1, PGD, LSS, ATXN1, PDE3B, ARID1A, SQLE, CES1, FADS1, RARRES1, TUBA1A, SPINK5, EBP, GM2A, BRCC3, FKBP5, CD163, SAP30, IFI16, PEG3, HMGB2,
FASN, CHEK1, ZFP36L2, DHFR, CRABP2, FABP1, MYB, MAP2K6, SPON1, ARHGDIB, CRNN, SREBF2, IDI1, TM7SF2, MSMO1, TPX2, TKT, SC5D, SPRR3, JADE2, LIPA, HMGB3, CTSC, CDC42EP4, FZD5,
RDH11, UBE2S, LIG1, LDLR, CENPF, ARHGAP26, KLK10, MAFB, DHCR24, CLCA2, SSX2IP, SPP1, IER3, CRYBG1, KLK6, IGFBP2, LMNB1, G6PD, SLC27A3, CARMIL1, TUBB4B, ENO2, GINS2, ALDOC, DHCR7,
RAD23B, CETN2, SLC12A2, LCP1, SCD, SLC27A2, MEIS2, MGP, SCNN1A, PIP, SLC2A3, NUCKS1, LRRC8B, PLK1, SERPINA1, ELOVL5, UAP1L1, TMEM97, GREB1, ATF5, FCGBP, CEACAM5, TNIK, LRIG1, HSD17B7,
FGFBP1, NCAPH, NR2F1, FAR2, CD200, RGCC, PTPRZ1, PRC1, LTF, IL27RA, APOD, ELOVL6, S100A7, VSNL1, SERHL2, CCNA2, CHD7, A2M, SLC2A6, SERPINB3, DLG5, S100B

Down-regulated or lower (241):
ABCG1, ACADVL, ACAN, ACKR3, ACTC1, ADAMTS5, ADGRF5, ADGRG2, ADGRG6, ADIRF, AHR, AKR1B1, AKR1C1, AKR1C2, AKR1C3, AMIGO2, AMOTL2, ANKRD27, ANXA10, ANXA4, APOL1, ARHGAP29, ARMCX2, ASNS, ASS1,
ATF3, ATP10A, AXL, BEX1, BGN, BICC1, BIRC2, BTBD3, C1GALT1, CA2, CALCOCO2, CCDC92, CCL8, CCN1, CCN2, CCNB1IP1, CD55, CDC42EP3, CDH11, CDKN1A, CDR2L, CEBPG, CFB, CHAC1, CHST12,
CLEC3B, COL11A1, COL14A1, COL2A1, COL3A1, COL4A1, COL9A2, COMP, COXFA4, CPT1A, CRIM1, CRLF1, CRTAC1, CRYAB, CSGALNACT2, CSRP1, CTH, CXCL12, CXCL5, DDIT3, DIXDC1, DLC1, DLX5, DNAJA3, DSE,
DSP, EFEMP1, EIF1, ELF4, EXT1, F2RL1, FGF2, FHL1, FHL2, FIS1, FKBP11, FOXD1, FSTL1, G0S2, GADD45A, GJA1, GLS, GNG11, GNLY, GSTM3, GSTT1, GTPBP2, HAPLN1, HBD, HEBP1,
HSD17B2, HSPB8, ID1, IDO1, IFRD1, IL6, INHBE, INPP1, IPO13, ITGAV, ITPR3, JCAD, KCNE4, KRT17, KRT7, LAPTM4B, LARP6, LDOC1, LOX, LOXL2, MAP3K7CL, MAP4K5, MAST4, MCAM, MECOM,
MET, MICAL2, MMP1, MN1, MNAT1, MT1E, MT1F, MT1M, MTCL1, MXRA7, MYBL1, MYL9, NDRG1, NGF, NID2, NNMT, NOTCH1, NOTCH3, NPTX2, NR3C1, NXN, OGT, OLFML2A, P3H2, PAWR,
PDE10A, PDE4DIP, PDGFC, PDGFRB, PENK, PFDN4, PFKM, PGRMC2, PIEZO2, PLAAT1, PLAAT3, PLAAT4, PLEKHM1, PLK2, PLS3, PLXNB2, POLR2I, PPIE, PPP1R1A, PPP1R3C, PRKCI, PRSS23, PSMB9, PXDC1, RAB11FIP5,
RAB40B, RABAC1, RBKS, RCAN1, REXO2, RGS16, RGS3, RND3, RPS5, RTN2, S100P, SEL1L3, SERPINE1, SFRP4, SH3BP4, SHMT2, SLC38A1, SLC38A2, SLC39A14, SLC7A1, SLPI, SMAD7, SMURF2, SNAI2, SPART,
SPATA20, SPINK1, SPOCK1, SSPN, STAMBP, STC2, STK25, STK38, SULT1C2, SUPV3L1, SUSD5, TAGLN, TAP1, TBCB, TEK, TES, TGFBI, TIMM22, TNFAIP6, TNFRSF10B, TNFRSF11B, TNFRSF12A, TPM1, TPM2, TRIP6,
TSPAN13, TSPYL5, TUFT1, VCAM1, VEGFA, VEGFC, VLDLR, WDR41, WNT5A, XPOT, XYLT1, ZBTB35, ZNF239, ZNF586, ZNF83, ZSCAN18
